MTDH KD human GSE9187 sample 2693
Homo sapiens, Enrichr library Gene Perturbations from GEO

Study: GSE9187
Set type: genes differentially expressed after knockdown, knockout, mutation or overexpression of the named gene
Resource: http://www.ncbi.nlm.nih.gov/geo/

Up-regulated or higher (364):
ACOT4, ACTG2, ACTR10, ADGRG1, ADH5, ADORA2B, ADTRP, AFG3L1P, AIDA, AIM2, AKTIP, ALB, ALKBH1, AMY1C, ANXA2P1, ANXA3, ANXA7, ARG2, ARHGEF40, ARMCX1, ARMCX2, ARMCX5, ASB2, ASGR1, ASPHD1,
ASPHD2, ASPNAT, ATF1, ATP8A2, ATP8B5P, AUTS2, B3GALT4, B3GNT3, BCL3, BMP4, BNIP3, BRD7, BTBD10, BTG1, C11orf96, C1orf54, C1R, C3, CADM1, CALHM2, CALHM3, CAPZA1, CARD6, CASP1, CASP4,
CASP5, CASP7, CATSPER1, CCDC80, CCDC85C, CCNE1, CCNJ, CD24, CD47, CD9, CDC73, CDH11, CDH13, CDS2, CEBPD, CELF2, CENATAC, CEP250, CHCHD7, CHST6, CLIC6, CLMB, CMAS, CMSS1, COL16A1,
COL17A1, COMMD10, COXFA4L3, CRYL1, CRYZ, CTSF, CUTC, CXCL1, CYB5B, DAAM1, DDIT3, DDIT4, DDIT4L, DEFB103B, DENR, DEPP1, DERA, DHRS3, DISP2, DKFZP586B0319, DLG1, DMKN, DNAAF5, DNER, DOCK6,
DYNC1H1, EIF5, EML1, ERI1, ESM1, EXOSC8, FAM20C, FAM220A, FAM241B, FAP, FBP1, FERMT2, FGF13, FLI1, FLNC, FYTTD1, GAL, GALC, GALNT14, GALNT16, GASK1B, GBP2, GDPD5, GGH, GGTLC1,
GHITM, GLIPR2, GLMN, GLOD4, GPRASP1, GRK5, GSTO1, GTF2E2, HAUS1, HCFC1R1, HCLS1, HELLS, HENMT1, HERPUD1, HLA-DRA, HLA-DRB3, HLA-DRB4, HMGN5, HOMER3, HOXB9, HPS6, HTR7, IFFO1, IFIT1, IFT38,
IGFBP6, IL1B, ING2, INHBB, INPP5D, ISCA2, ISG20, ITGAE, ITGB2, JDP2, JMJD7, KANSL2, KCNIP3, KLF9, KLHDC2, KLRC4, KRT81, KRT83, KRT86, KYAT3, LAMB3, LEF1, LEFTY1, LIMA1, LINC00342,
LINC00839, LMO2, LOC283454, LOC644189, LOXL1, LOXL4, LRRC20, LYPD1, LYRM9, MAGEC1, MAGED4B, MAGT1, MAPK8, MARCKSL1, MBOAT2, MCU, METRNL, MGAT4A, MIMS2, MIR17HG, MIR503HG, MISP, MMP3, MPP4, MXRA5,
MYOM2, NADK2, NANOG, NAV3, NEFH, NEO1, NFKBIA, NLK, NOG, NOX5, NPDC1, NRM, NSMCE4A, NTN4, NUTM2B-AS1, OASL, OAT, OSTF1, OTUB2, OXCT1, P3H2, PAIP2, PCDHB14, PCGF6, PCNP,
PDE2A, PDZD2, PGRMC1, PJA1, PLAT, PLBD1, PLCE1, PLCXD1, PLK2, PLPP3, PLPP4, PNMA1, PPP2CA, PREX1, PRKCZ, PROSER1, PROSER2, PRSS2, PRSS23, PRSS3, PSMD10, PSTK, PTBP2, PTGES3, PTGR1,
PTK7, PTPRR, PTX3, PWP1, RAB1A, RAB37, RAD51AP1, RAP1A, RAP1B, RASD1, RB1, RBM7, RBMX2, RDX, RGS10, RGS20, RGS4, RIMKLB, RIOX1, RIOX2, RIPK4, RNASEL, RNF114, RNF152, RNLS,
RPS4Y1, RPS4Y2, RTN4R, S1PR1, SAAL1, SAR1A, SCG5, SERPINB2, SFR1, SGK1, SKIDA1, SLC35D2, SLC38A6, SLCO4A1, SMIM7, SMS, SNX21, SOCS2, SORCS2, SOX4, SPAG4, SPHK1, SPOCD1, SPRY1, SRPX2,
SS18L1, ST6GALNAC5, STYK1, SUSD5, SYNDIG1, TCEAL4, TCEAL9, TGFBI, THAP12, THBS2, THYN1, TIMM23, TIMP3, TLR2, TM4SF1, TM9SF3, TMED2, TMEM121, TMEM154, TMEM204, TMSB4X, TNFAIP2, TNFRSF17, TNFSF10, TSPAN6,
TTC19, UAP1, UBALD2, UBE2E1, UBE2NL, UNC5B, UPF3A, UPRT, UTP18, VAMP7, VCAM1, VDAC3, VRK1, VWCE, WASF3, WFS1, WNT5A, XPOT, YPEL5, YTHDF1, ZC3H12A, ZDHHC11, ZDHHC13, ZFAND2A, ZFAND6,
ZG16B, ZNF140, ZNF177, ZNF232, ZNF267, ZNF32, ZNF415, ZNF512B, ZNF521, ZNF567, ZNF594, ZNF639, ZNF702P, ZSCAN18

Down-regulated or lower (236):
CDK14, AR, DUSP6, RPF2, TRIM47, H1-4, CCN2, PFKFB4, ITGB4, CABYR, GDF15, FAM217A, EXOSC4, PGF, CHORDC1, SSX1, WDR3, SEMG2, TTC13, ZYG11A, IGF2BP3, EMD, ETV1, CSF1R, CCT6A2P,
SLC25A18, LOC100287525, KLF10, AKT1S1, PBK, VASP, TXNRD1, IRAK1, POLR1G, CALHM6, CLSPN, SLC16A3, BIRC3, ABCC3, TPCN1, ADAMTS1, CPT2, SERPINB1, CTU1, PFKFB3, NR1H2, C3AR1, SEC61G, COL18A1, LRP8,
ETV7, SPRY4, MAGEC2, SHISA3, CKAP4, CDK15, YWHAG, JAGN1, NPAS2, NOP16, TFF3, IL1RAPL1, GNG13, SLITRK6, VCX3A, CAVIN2, UTP20, CHCHD10, EDIL3, FMNL1, HSPH1, HSP90AB1, MYO5C, TEAD3, CA12,
MAGEB2, MAP3K14, ID3, PSD3, SRRM1, NIFK, RUVBL2, IER5L, JUN, VCX, SCAMP3, SLC7A11, PCDH20, TTYH3, GCLM, CYP1B1, KYNU, KCNE4, H2AC12, OSBPL5, HBEGF, TFCP2L1, MARCHF4, CROCCP3, FOSB,
PDE1C, E2F5, TAP1, FTSJ3, ZFYVE28, LFNG, ALDH3A1, DUSP10, RGS1, NMRAL2P, DGKG, EREG, MEST, H4C6, RCSD1, SPINT2, SNRPE, PYGL, CXXC5, HBB, PLEKHA4, PEX6, NEUROG3, NOL8, H4C12,
SP110, CKS2, MCOLN1, RELB, DNAJC7, PAWR, BMERB1, TFF2, FAM225A, DLST, LRP5, TNFRSF10A, EFTUD2, ADGRE1, PLXNA1, HMGB3, ANXA6, IFIH1, HSP90AB3P, IER2, NOL4, TAS1R1, PWP2, PAK6, PCSK9,
NFKBIE, BAIAP2L1, TSPYL3, NCAM2, LGI4, CLEC3B, DPH2, CFAP74, AKR1B10, LMO7DN, PDAP1, AARD, MTDH, MYLIP, LOC643201, AMIGO2, PRPF19, LLPH, H4C15, RPH3AL, EPHA2, TAF13, PFDN6, ZNF696, SNORA50C,
NR2F1, CTH, LYN, NOXA1, KISS1, NNMT, PPFIBP2, GALNT3, DTX2, ADAM20, GFOD1, CRYBG1, CC2D2A, EDN1, SCRIB, NOC3L, MYEOV, H4C11, CYB561, APOLD1, EGR1, LY6E, LOC157860, TPRXL, H4C1,
FMN2, PPP1R35, FASN, C6orf52, CDK20, XAGE3, UBE2G2, RPL30, PADI4, CDKL2, ZIC2, LOC145694, JAKMIP3, FBXO32, H2AC20, PPME1, FOS, SAA2, RAET1E, CCDC71, LMNB1, TDRD10, CGAS, SAA1, SEL1L3,
SERPINE1, LPAR1, HMOX1, EIF3A, NOC2L, VIPR1, GSAP, NR4A2, SRXN1, BOLA2B, C10orf90
